Organism: Mus musculus (genes given as human orthologs)
Source: ChEA3 benchmark signatures
Content: genes that go down after a single transcription factor is knocked out, knocked down or overexpressed (GEO study)

Genes (255):
MFNG, ECHDC2, SLC26A5, CLDN6, NR0B1, AGTRAP, LATS2, ANGPTL6, GAPDHS, NT5C3A, TEKT2, HNMT, GPSM3, TTC8, DPT, INA, SEZ6L, GUCA1B, KRT14, GPR84, TENM2, RBKS, CDK2AP2, SLC26A4, TREX2,
RAP1GAP, CXCL14, FXYD5, EYA1, SMOC1, SYT3, TRADD, BSN, NHLH1, GABRP, AFG1L, WNT8A, PLD4, CTLA4, RYBP, KRT5, ACOT4, LATS1, STMN3, SERPIND1, EDIL3, ZBTB45, IGFBPL1, RECQL4, CFAP184,
DAO, OVOL2, SPO11, SNCG, GGNBP1, ITGA2, PIDD1, SGSM3, ELMO1, NCOA2, CALML3, KRT19, ZBTB3, RHPN2, CCDC163, MIIP, SLC10A3, FGF3, CHODL, PGAM2, DMC1, TBC1D17, PTGR3, MOG, DCAF5,
ABCD2, SH2D3C, IL12A, ABCD1, RPL39L, ZDHHC14, TNFRSF21, SERPING1, PGC, CD5L, KLF12, SDF2L1, ARSI, NKAP, DTX1, PCSK4, H1-10, TRIM29, GRB14, REL, GANC, ELOVL7, TMEM205, PFN1, GAL,
CACNG4, TEPSIN, MMP9, PAX1, FBXO16, AGPAT3, APBA2, KCNJ10, VAX2, LRP6, PLA2G2A, CD207, ALDH1A3, POLR2F, FGF14, CDHR5, ADAM11, PGLYRP1, SNX11, GDF1, RAC3, MMP20, CDK5RAP2, SCML2, LAT,
DPEP1, PRSS8, APCDD1, KLK4, PLEKHS1, DBNDD2, ABCC9, FMN2, DPEP3, NIPSNAP3B, PTCRA, LRP5, SLC1A2, PIK3C2G, HMGCR, GJB2, GIPC3, TST, GRM1, KERA, TSGA13, GBP3, CRYBG1, RIBC2, CEP164,
USHBP1, CASP1, CRIP1, MT2A, C1QL1, THPO, GNG3, XIST, SRMS, SLC25A5, KRTCAP3, GRIA4, TULP1, SUGCT, SLC75A1, SCEL, DMAP1, ABCC3, SLA2, ATF7IP, DLL1, AQP2, SOX18, WNK4, GPN2,
ARG1, CACNA1B, UCN2, CTRB1, CELSR3, MYBL2, GGT1, STAP1, MAP1LC3A, GAMT, MET, OSBPL10, KRTAP8-1, C2, DYRK3, ANXA8, VSTM2A, CD244, KRT15, CPN2, TFAP2D, MFSD8, PITX3, GPRC5C, WWC1,
RAB6B, PERP, BUB1, LHX2, CASP4, NOTUM, POMT1, CLDN7, IL27RA, SLC27A4, DPH1, S100A6, LBX2, PPL, TNFRSF13C, GGA1, SYN2, CDK18, BMAL1, EPPK1, HELZ2, CLDN23, CBR3, BCDIN3D, GSAP,
MVP, TUBB3, BNC1, BLNK, TCF7, IL1A, SPRR2D, RHBDL3, FEZF2, ANXA9, RPL17, VGLL1, MMP7, STARD10, PTF1A, YJEFN3, HES5, KLHL1, WDPCP, SLAMF8, SLC17A6, AGAP3, MPP2, LGR5, VIP,
CYBRD1, CD46, HOXD9, PKHD1L1, C1QTNF3

Experiment: VAX2 KO MOUSE GSE19626 CREEDSID GENE 2368 DOWN
